LJP005 SKBR3 24H-PD-0325901-1.11
Homo sapiens, Enrichr library LINCS L1000 Chem Pert

Set type: genes differentially expressed after treatment with a drug or compound
Resource: https://clue.io/

Up-regulated or higher (40):
ADM, S100A7, MAGEA3, PERP, SERPINA1, MUC4, S100A2, CD9, JADE2, BHLHE40, ARL4C, DDX3Y, EPB41L4B, ISG15, FYN, SOX4, KLF4, MAGEA6, STK10, BCL11A, CIAO3, DNAJB2, FGFR2, SCO2, ADAMDEC1,
ADH1C, IGF2BP3, IL13RA2, SLC5A6, KDM5D, ABHD4, CAPN2, TPD52, IFI6, RHOV, IFI44L, SCD, SH3BP4, STAB1, SCARB2

Down-regulated or lower (39):
ADAMTS1, BEX1, CCL2, CCND1, CD44, CEACAM6, COL14A1, CSGALNACT1, CYBRD1, CYP1B1, DCLK1, DUSP4, EFNB2, EGR1, EGR3, EXOSC4, GRIA2, ITGBL1, JMJD6, LAMA3, LAMP5, LDOC1, LIMCH1, MAFF, PAM,
PTGS2, RAP1GAP, RGS1, RTN1, S100A12, S100P, SERPINI1, SNAP25, SPRED2, SULF1, TFF1, TGM4, VEGFC, WT1
